Brivanib
Homo sapiens, Enrichr library LINCS L1000 Chem Pert Consensus Sigs

Set type: genes differentially expressed after treatment with a drug or compound
Resource: https://maayanlab.cloud/sigcom-lincs/#/Download

Up-regulated or higher (245):
ROCK2, MN1, PLXNA2, CCL8, PARP2, SLCO4A1, TLN1, ACO1, CDCP1, GRPEL1, POLE, GINS1, RAB25, DNAJC9, ADARB1, IFRD2, MRTO4, PRKAR2B, KANK1, ANP32A, IGSF3, MELK, POLG2, QDPR, ASL,
MAPK13, PLIN1, GOLGA8A, KRT18, TMEM164, SNRNP40, ZFPM2, CXCL10, CEACAM6, IDH3A, TPSAB1, CHIC2, MAST2, TBC1D16, GNAS, SLC7A1, CALM3, CD36, MYBL2, CCNF, VOPP1, MAB21L1, PRSS3, SLCO2A1, POLR1C,
DPT, FASN, MS4A6A, PTPRF, SFRP1, DLG1, GCH1, SCG5, HIRA, PAX6, MMD, CRABP2, SLC20A1, DKC1, RRS1, ABCC5, POLE2, RANBP1, DGCR8, POLA2, XK, FANCG, CXCL14, FEN1, NUP85,
ZBTB18, SLC37A4, NPTX1, NF2, FGFR2, TEX2, CA2, PSMF1, MAP3K4, TRIM14, LAMA5, AXL, MDC1, RPL10, PPP1R3C, NFKBIE, ESPL1, FABP4, KHNYN, HNRNPM, IRAK1, PTGER3, PNN, PFKFB3, HIC2,
MEIS2, PRUNE1, PRC1, ARNT2, ASPH, MTCL1, G0S2, CDC20, SLC29A1, SCYL3, KRT19, METTL3, MALT1, TARDBP, TTR, IDO1, MCM2, SLC38A1, GREM1, GATA2, MFAP5, IL1B, SPRED2, PCGF2, GINS2,
TPSB2, UCP2, G3BP1, EIF5A, DLC1, TNFRSF25, COL6A2, PUM3, SYNCRIP, PPP1R14B, HAUS7, TUBG1, SEMA3C, NOP56, PPP2R1B, GABRE, TXLNA, RND3, PLXNC1, CXCL9, UAP1, GPRC5A, STK26, KIF18B, MRPL12,
COL6A1, ASPN, SLC10A3, ZNF512B, ISL1, SUPT16H, NIT1, CFD, SMAD1, CILP, S100A14, ANGPTL2, ADIPOQ, EPHA2, CDC25A, E2F8, GNA11, ZNF232, LSM5, TACC3, ATP13A3, CPE, REG1A, REG1B, FANCI,
ENTR1, PPARG, GPX3, ZEB1, CRTC3, UBL4A, ARHGAP29, CD40, SPEN, ZMIZ1, SLC5A6, INPP5A, ZWINT, TMEM158, CDC6, RAD51, HSD17B2, UBE2C, EPB41L4B, SLC43A3, SMARCA4, GRK5, SERPING1, GALE, CDR2L,
RCAN2, CHN1, BRD1, CCL19, SUPV3L1, RERE, PRRC2C, MYOC, PHF10, LRP8, DDX3X, ERLIN1, NXN, GPNMB, ACD, IMP3, METTL17, TENT4A, JCHAIN, TMEM97, AMIGO2, RTN1, MFAP4, SEMA3F, FKBP4,
CXCL12, GLUL, TRAPPC4, EXOSC4, TESK1, GPD1L, DENND4B, ADIRF, PPIF, POLD3, CCDC86, NOP2, PBX1, PLAAT3, LDOC1, CXCL11, HNRNPH3, ID1, PRKCI, ASB13

Down-regulated or lower (241):
TGFBR3, MAGED2, CRABP1, MYBPC1, ERAP2, COXFA4L2, SELL, ACYP2, CXCL8, IGF2BP3, ID4, BTG1, CDK7, PCSK1N, PUF60, GPR137B, MUC5B, PAGE4, SQSTM1, TGFBR2, DHRS7, IFI27, CCNG1, COX4I1, TAOK3,
KRT1, NMRK1, PRUNE2, PDZK1IP1, OXR1, TBX2, TARP, F2R, LCN2, BAALC, SKAP2, KLF6, F2RL1, NCALD, MOG, SAT1, PRKD1, GOLPH3, CRIP2, PCCA, PMP2, PEBP1, FOXC1, ZNF277, SRGN,
NEDD9, SH3BGRL, RNF11, CDK19, TSC22D3, CCNG2, LGALS1, CDKN1B, RCBTB2, SELENOP, IFI16, IGFBP1, ENDOD1, IFITM1, KLK11, CLEC11A, MAL, DAPK1, MAST4, NDRG1, PNKP, SPP1, CLCN3, SCGB1A1, SLC4A4,
ELF3, CHL1, CAMLG, PSME1, WFDC1, RAB40B, TSPAN8, CD74, ETNPPL, CFI, NAP1L1, CTSO, GREB1, RGS10, HSPA13, DNAJB1, TCF7, CX3CL1, TNFSF10, GMPR, ABCC4, FOS, PLP1, P2RX4, WWTR1,
RHOB, PLPP1, HMG20B, PNRC1, TFF3, CSTB, SPATA7, DNTT, BNIP3L, SLC16A4, GYPC, CAPN3, CSGALNACT1, A2M, APOD, ZNF226, KDM3A, RLN1, BBOX1, PLEKHB1, ME1, METTL9, EGR3, GPM6B, CXCL5,
PADI2, NRIP3, MOBP, GABARAPL2, AHR, DIRAS3, SDHAF3, TFPI, S100B, MAP9, TMBIM6, SIRT3, LAMP3, PNMA2, QPCT, BCAS1, DNAJC12, PEG3, KLK2, PTN, CX3CR1, OPTN, WASHC4, COG7, SORBS2,
AK5, SLC67A1, GULP1, PRR5L, AKIRIN1, PSMB8, MXI1, FXYD2, IL7R, STAR, NFATC3, TYRP1, BIN1, KAZN, UCHL1, ZKSCAN1, HOPX, NEK7, ANXA6, SGK1, NEFH, TUBB2A, BPHL, KLK6, ADD3,
KIF3A, IFITM2, SCGB2A2, AOC1, SERPINA3, FNTA, LDB3, TARBP1, ASCL1, CASP1, EGR2, AMACR, RAP2A, KLRK1, SARAF, PABPC3, PTPRN2, MARCKS, BPGM, ZMAT3, CTTN, YPEL5, RDH11, SOX10, SFTPA2,
BCHE, SLC7A11, GDF15, GM2A, FAXDC2, SOSTDC1, ATF3, DNAJB9, RNASET2, EIF3E, MIPEP, B4GALT6, BHLHE41, KLK3, MAGT1, HBP1, STEAP1, ISG15, ANKRA2, PTCH1, SIGIRR, AGTPBP1, TMEM100, AKAP7, SERINC5,
ABCG1, KCNN2, KLHL24, ALOX5AP, TRIM22, FAM171A1, MMP7, SCGB1D2, ACTA2, TKTL1, RRAGC, LEF1, ITM2C, BAMBI, KRT17, FABP7
